# staurosporine-312

Organism: Homo sapiens
Source: Harmonizome dataset CMAP Signatures of Differentially Expressed Genes for Small Molecules
Set type: small molecule perturbation
Association: gene-small molecule associations by differential expression of gene following small molecule perturbation
Measurement: gene expression by microarray

Increased expression (98):
- ABLIM3 (actin binding LIM protein family member 3)
- ACACA (acetyl-CoA carboxylase alpha)
- ACOT11 (acyl-CoA thioesterase 11)
- AMELY (amelogenin Y-linked)
- ANGPT4 (angiopoietin 4)
- ANKRD13C-DT (ANKRD13C divergent transcript)
- AP1S1 (adaptor related protein complex 1 subunit sigma 1)
- APP (amyloid beta precursor protein)
- ARHGAP33 (Rho GTPase activating protein 33)
- ARHGDIB (Rho GDP dissociation inhibitor beta)
- ATP6V0A1 (ATPase H+ transporting V0 subunit a1)
- BCL7C (BAF chromatin remodeling complex subunit BCL7C)
- BEST2 (bestrophin 2)
- CA11 (carbonic anhydrase 11 (inactive))
- CAMK1D (calcium/calmodulin dependent protein kinase ID)
- CBL (Cbl proto-oncogene)
- CCN1 (cellular communication network factor 1)
- CCN2 (cellular communication network factor 2)
- CDK10 (cyclin dependent kinase 10)
- CHD5 (chromodomain helicase DNA binding protein 5)
- CHERP (calcium homeostasis endoplasmic reticulum protein)
- CHRM4 (cholinergic receptor muscarinic 4)
- CLEC11A (C-type lectin domain containing 11A)
- CNPY3 (canopy FGF signaling regulator 3)
- CYP19A1 (cytochrome P450 family 19 subfamily A member 1)
- CYP2D6 (cytochrome P450 family 2 subfamily D member 6 (gene/pseudogene))
- CYP3A4 (cytochrome P450 family 3 subfamily A member 4)
- DENND3 (DENN domain containing 3)
- DHPS (deoxyhypusine synthase)
- ELOB (elongin B)
- ERCC2 (ERCC excision repair 2, TFIIH core complex helicase subunit)
- ERO1A (endoplasmic reticulum oxidoreductase 1 alpha)
- FBXO31 (F-box protein 31)
- FKBP10 (FKBP prolyl isomerase 10)
- FOLR3 (folate receptor gamma)
- FOXH1 (forkhead box H1)
- FTCD (formimidoyltransferase cyclodeaminase)
- GABRP (gamma-aminobutyric acid type A receptor subunit pi)
- GAS7 (growth arrest specific 7)
- GPR3 (G protein-coupled receptor 3)
- GRM8 (glutamate metabotropic receptor 8)
- GYPC (glycophorin C (Gerbich blood group))
- H6PD (hexose-6-phosphate dehydrogenase/glucose 1-dehydrogenase)
- HCFC1R1 (host cell factor C1 regulator 1)
- HTR1B (5-hydroxytryptamine receptor 1B)
- IL11 (interleukin 11)
- IL18RAP (interleukin 18 receptor accessory protein)
- INPP4A (inositol polyphosphate-4-phosphatase type I A)
- ITGB5 (integrin subunit beta 5)
- JPT2 (Jupiter microtubule associated homolog 2)
- KIR2DS1 (killer cell immunoglobulin like receptor, two Ig domains and short cytoplasmic tail 1)
- KRT17 (keratin 17)
- LGALS8 (galectin 8)
- LIAS (lipoic acid synthetase)
- MACROH2A1 (macroH2A.1 histone)
- MTMR10 (myotubularin related protein 10)
- MTMR2 (myotubularin related protein 2)
- MYL1 (myosin light chain 1)
- NFKBIA (NFKB inhibitor alpha)
- NR6A1 (nuclear receptor subfamily 6 group A member 1)
- OAS2 (2'-5'-oligoadenylate synthetase 2)
- ODF2 (outer dense fiber of sperm tails 2)
- ORC4 (origin recognition complex subunit 4)
- PAPPA (pappalysin 1)
- PAX1 (paired box 1)
- PEX7 (peroxisomal biogenesis factor 7)
- PLEK2 (pleckstrin 2)
- PLPPR2 (phospholipid phosphatase related 2)
- PNLIPRP1 (pancreatic lipase related protein 1)
- POGLUT1 (protein O-glucosyltransferase 1)
- PRSS53 (serine protease 53)
- PYGB (glycogen phosphorylase B)
- RAB5C (RAB5C, member RAS oncogene family)
- RASIP1 (Ras interacting protein 1)
- RECQL4 (RecQ like helicase 4)
- RRAS (RAS related)
- RUNDC3A (RUN domain containing 3A)
- S100A6 (S100 calcium binding protein A6)
- SEMA6B (semaphorin 6B)
- SIK1 (salt inducible kinase 1)
- SLC12A4 (solute carrier family 12 member 4)
- SLC13A3 (solute carrier family 13 member 3)
- SLC1A1 (solute carrier family 1 member 1)
- SLC30A5 (solute carrier family 30 member 5)
- SLCO2B1 (solute carrier organic anion transporter family member 2B1)
- SPTBN1 (spectrin beta, non-erythrocytic 1)
- SQSTM1 (sequestosome 1)
- TAF15 (TATA-box binding protein associated factor 15)
- TEDC2 (tubulin epsilon and delta complex 2)
- TIMM44 (translocase of inner mitochondrial membrane 44)
- TMEM161A (transmembrane protein 161A)
- ULK2 (unc-51 like autophagy activating kinase 2)
- URB1 (URB1 ribosome biogenesis factor)
- USP48 (ubiquitin specific peptidase 48)
- VARS1 (valyl-tRNA synthetase 1)
- WNT7A (Wnt family member 7A)
- YY1 (YY1 transcription factor)
- ZNF528 (zinc finger protein 528)

Decreased expression (100):
- AEN (apoptosis enhancing nuclease)
- PALB2 (partner and localizer of BRCA2)
- ZBTB24 (zinc finger and BTB domain containing 24)
- CKS2 (CDC28 protein kinase regulatory subunit 2)
- TAF5 (TATA-box binding protein associated factor 5)
- EIF4ENIF1 (eukaryotic translation initiation factor 4E nuclear import factor 1)
- ZNF146 (zinc finger protein 146)
- ZNF217 (zinc finger protein 217)
- FBXO5 (F-box protein 5)
- SMG8 (SMG8 nonsense mediated mRNA decay factor)
- ERCC6L (ERCC excision repair 6 like DNA helicase)
- PPM1D (protein phosphatase, Mg2+/Mn2+ dependent 1D)
- ZNF7 (zinc finger protein 7)
- AMIGO2 (adhesion molecule with Ig like domain 2)
- PNRC2 (proline rich nuclear receptor coactivator 2)
- CDR2L (cerebellar degeneration related protein 2 like)
- ASPM (assembly factor for spindle microtubules)
- IER5 (immediate early response 5)
- TBCC (tubulin folding cofactor C)
- CLUHP3 (CLUH pseudogene 3)
- MIS12 (MIS12 kinetochore complex component)
- PLK2 (polo like kinase 2)
- TRIB1 (tribbles pseudokinase 1)
- FBXL14 (F-box and leucine rich repeat protein 14)
- PRPF38B (pre-mRNA processing factor 38B)
- CCNO (cyclin O)
- CASP8AP2 (caspase 8 associated protein 2)
- HERPUD1 (homocysteine inducible ER protein with ubiquitin like domain 1)
- ARL4A (ARF like GTPase 4A)
- MCL1 (MCL1 apoptosis regulator, BCL2 family member)
- GTF2H2B (general transcription factor IIH subunit 2B (pseudogene))
- OSR2 (odd-skipped related transciption factor 2)
- MGAT1 (alpha-1,3-mannosyl-glycoprotein 2-beta-N-acetylglucosaminyltransferase)
- HJURP (Holliday junction recognition protein)
- CITED2 (Cbp/p300 interacting transactivator with ED-rich tail 2)
- ZC3H4 (zinc finger CCCH-type containing 4)
- URB2 (URB2 ribosome biogenesis homolog)
- CHD1 (chromodomain helicase DNA binding protein 1)
- CDCA8 (cell division cycle associated 8)
- TENT5A (terminal nucleotidyltransferase 5A)
- TGS1 (trimethylguanosine synthase 1)
- MED17 (mediator complex subunit 17)
- KLF4 (KLF transcription factor 4)
- CEBPA (CCAAT enhancer binding protein alpha)
- RBM15 (RNA binding motif protein 15)
- KNOP1 (lysine rich nucleolar protein 1)
- BCL10 (BCL10 immune signaling adaptor)
- AMD1 (adenosylmethionine decarboxylase 1)
- RDH14 (retinol dehydrogenase 14)
- ID1 (inhibitor of DNA binding 1)
- GOLPH3L (golgi phosphoprotein 3 like)
- CDR2 (cerebellar degeneration related protein 2)
- SLC30A1 (solute carrier family 30 member 1)
- DNAJB1 (DnaJ heat shock protein family (Hsp40) member B1)
- DKK1 (dickkopf Wnt signaling pathway inhibitor 1)
- CLDN4 (claudin 4)
- TNFRSF1A (TNF receptor superfamily member 1A)
- POP1 (POP1 ribonuclease P/MRP subunit)
- GUSBP3 (GUSB pseudogene 3)
- RIOX1 (ribosomal oxygenase 1)
- FASTKD3 (FASTK mitochondrial RNA regulator 3)
- UTP3 (UTP3 small subunit processome component)
- ZBED5 (zinc finger BED-type containing 5)
- FADD (Fas associated via death domain)
- PPP1R8 (protein phosphatase 1 regulatory subunit 8)
- GRWD1 (glutamate rich WD repeat containing 1)
- RND3 (Rho family GTPase 3)
- EPHA4 (EPH receptor A4)
- CEBPZ (CCAAT enhancer binding protein zeta)
- IRF2BP1 (interferon regulatory factor 2 binding protein 1)
- ANKRD49 (ankyrin repeat domain 49)
- B3GNT2 (UDP-GlcNAc:betaGal beta-1,3-N-acetylglucosaminyltransferase 2)
- KMT5B (lysine methyltransferase 5B)
- CEBPB (CCAAT enhancer binding protein beta)
- URGCP (upregulator of cell proliferation)
- CSTF1 (cleavage stimulation factor subunit 1)
- TSC22D1 (TSC22 domain family member 1)
- COIL (coilin)
- RIOK2 (RIO kinase 2)
- ABT1 (activator of basal transcription 1)
- E2F6 (E2F transcription factor 6)
- IRS1 (insulin receptor substrate 1)
- VANGL1 (VANGL planar cell polarity protein 1)
- BTG1 (BTG anti-proliferation factor 1)
- FOXD1 (forkhead box D1)
- MOAP1 (modulator of apoptosis 1)
- QTRT2 (queuine tRNA-ribosyltransferase accessory subunit 2)
- TYW2 (tRNA wybutosine-synthesizing protein 2)
- RNF113A (ring finger protein 113A)
- GTF2B (general transcription factor IIB)
- METTL18 (methyltransferase 18, RPL3 N3(tau)-histidine)
- FANCF (FA complementation group F)
- TGIF1 (TGFB induced factor homeobox 1)
- CKAP2 (cytoskeleton associated protein 2)
- CCNF (cyclin F)
- SLC19A2 (solute carrier family 19 member 2)
- RSBN1 (round spermatid basic protein 1)
- SLC38A2 (solute carrier family 38 member 2)
- ZNF443 (zinc finger protein 443)
- ARID5B (AT-rich interaction domain 5B)
